# FOXK2 (DataSet_02_31)

Organism: Homo sapiens
Source: KnockTF
Method: differential expression after knockdown or knockout of a transcription factor or cofactor; direction is not given

Most changed genes, in the source's order (500):
PROM2, KRT78, PRTG, MOG, CHRFAM7A, DTX1, SIDT1, PADI1, BCL11A, CALCRL, B3GAT1, GRIK3, DPYSL5, PODN, KCNQ2, ANKRD18A, SRL, DPP6, EGFR, NLRP3, STOX2, AGXT, CD300LG, SCNN1B, TNS4,
SEMA3D, LILRB1, B3GALT5, CHRNA3, SNAP91, ISM2, CHIT1, UMODL1, ESR1, PHEX, LILRB4, GGTLC2, UACA, INSYN2B, BNC2, RASGRF1, GOLGA6B, INMT, GDNF, KLHL31, DNAH2, NEFL, PSD3, KRTAP5-3, F2,
SLC22A6, NAALADL2, KRTAP10-10, B4GALT6, PARVG, SYT8, PRELP, PLA2G10, LPP, KRT6A, ACTL6B, SLC34A1, UMOD, NANOS2, ALOX15, ATP6V1B1, AP1M2, KLKP1, TNC, CELSR1, NOS1, PAQR5, NOVA1, FAT3, ZHX2,
SLC25A27, ACOX2, CRHR1, LY75, ABCG5, MYT1L, CAMK2B, ALDH3B2, MTUS1, ADARB2, PAX1, RET, USHBP1, COL17A1, MTUS2, ZNF385B, LRRC15, CACNG4, DUSP2, IL22RA1, ATP6V1G2, LOC730668, MGP, ADAMTS18, SLC47A1,
ADAMTS15, ABCG4, OR1K1, NECAB2, KLK5, MBP, TAGAP, KCNC2, DTX3, GSDMA, LOC100130950, AUTS2, KRTAP17-1, CYP39A1, PTPRK, PAX5, ETV3L, C16orf54, IRF5, VRTN, KLK9, FA2H, TRARG1, ITIH3, EPB41L3,
MYADML, CCKBR, P2RY6, GABRP, ABCA9, TMEM132C, PLXNA4, NLRP7, TCEAL7, DIPK2B, OR4D9, EPS8, GJA4, TRIM31, SLC5A10, NEURL3, SPNS3, ELN, KCNIP3, FBLN7, FAM99A, SLC9A7, ADCYAP1R1, SLC1A3, SLC4A4,
SLC1A2, CDH6, DPYSL3, PRG4, RGS8, ADAM12, WDR64, CD34, RUFY4, LOC388942, HKDC1, CTRB2, PRPS1L1, LEP, PKHD1L1, ADCY2, CGNL1, SLC17A9, COL16A1, LRMDA, ADAMTSL3, NHERF4, GRM4, KRTAP10-11, MPPED2,
DDX25, SACK1C, GPA33, ZNF462, SCHIP1, CACNA1D, ACAN, KCNH6, KCNJ18, LILRB5, SMO, GNLY, IGSF22, LINC03040, FFAR3, CIROZ, ROBO4, TDRD9, SEPTIN4, SFTPB, JPH2, CNTN5, TMEM63C, MRGPRX2, EFNA5,
SIRPB2, SPATA21, AZGP1, ADAM32, WFDC1, OSCP1, USH2A, MSH4, LIMS2, COL20A1, ZNF423, NPTX2, DSG3, NLRP12, MYO10, B3GNT7, NRG3, PCDHAC1, ADRA2B, POU5F2, CDO1, SLC22A7, PAWR, DNAH9, CYP26B1,
WWC1, CCT8L2, SLC25A47, IGLL5, CHADL, UPK2, SLC22A11, CHST8, HUNK, LMO3, SLC22A2, KCNS1, SUSD5, GAS2L2, LOC284632, TULP1, AMOTL2, NR5A2, VSX2, FER1L4, PLCB4, TBC1D29P, GPR32, LGI3, CLMB,
KRTAP10-12, RRN3P2, CRX, EFEMP1, RGS4, MYO5C, MRO, GARIN3, VAT1L, GALNT9, MUC6, EMX2OS, SEZ6, ZNF835, PNMA8B, MGLL, CTTNBP2, CSDC2, CX3CL1, ADA2, GRAMD1B, MYOC, FAM171B, SPATA13, OVOL1,
MRGPRF, CFTR, OR10H5, DMRT2, MOBP, SLC22A16, TIMP2, VCAN, DGKI, ASPG, SHISAL2A, FOLR3, KLK3, PRMT8, DNAH6, IGFBP2, CBLIF, ZAN, HMGA2, TGM4, BDKRB2, ENHO, CYP4F22, IL27, PCDHA4,
ELOA2, LOC284798, LOC284344, COX7A1, GRIN2A, PIK3R5, TNFSF12-TNFSF13, SHANK2, GLB1L3, CTAG1B, KRTAP5-8, DCLK1, GALNT17, CCR2, FBN2, GOLGA6A, RBM44, ARSI, POU3F4, ITPK1-AS1, PLA2G2F, PACRG, SOX7, FLJ45079, RIPOR2,
CLIC5, DPEP3, EPHA1, TUBA3E, LY6D, KLHL33, MRGPRD, CHRNG, RXFP4, CGB7, PDE6C, BHMT, TKTL2, GABRA2, DMP1, PRG3, ESYT3, B3GALT2, ALPP, FBXO40, DACT2, LPO, SHE, ANKK1, WDR87,
SPSB4, RIMKLA, POTEC, EYS, LOC339803, RAET1K, ABCC8, HGFAC, TMOD4, MEGF11, SEMA5B, LILRP2, GPC5, LOC100289650, TMEM130, AIF1L, DLGAP1, XPNPEP2, CCDC40, TMEM61, CUX2, PGLYRP2, SPATA31J1, C6, PDE1A,
CAPN11, CNDP1, FCRL3, SERPINB8, ZIC4, PCBP3, PYY, ADAMTS2, COL27A1, POU5F1P3, LENEP, SFRP2, FAM131B, FAM9A, HLA-L, ATP1A2, EFCAB5, BCAR4, GPR148, ENPP7, UPB1, FMO3, NCAN, KRT7, CDH12,
MT3, GATA4, TTLL10, TFPI2, CCN6, TMEM174, HLA-DOA, MYOM3, CA7, SLC5A11, CCL22, CALML6, PTPN3, FRMPD1, RIMS4, SIRPB1, ACSS3, RFX4, SIPA1L2, AOX1, ACMSD, CA10, FZD6, FAM20C, NOG,
PLA2G2A, SLC35F1, OR11A1, FOXD4L5, LOC100422737, RPL31P11, HNF1A, P2RY2, RP1L1, HIGD1B, RNF125, KLK10, FUT6, TSHZ3, DMRT1, CYP1A2, COL3A1, ZPBP2, LOC100128398, HHIPL1, CCDC190, EPHA10, HIF3A, MALL, ATP5F1EP2,
TIAM1, CLEC7A, GPR152, SIGLEC1, ABI3, PPP4R4, SCN1A, TMEFF2, TEX12, ITIH2, NEK10, SLC38A11, SPACA4, MAF, ARSJ, KRTAP10-1, CSTA, APOA2, LAMA4, CYP2B6, CELA3A, C1QC, STK32A, CRISPLD2, CREB3L3,
COL5A1, SPAM1, ZNF831, ZNF750, PCDH18, OR2T5, SMCR5, HLA-G, NWD1, MMP28, CD7, PSMB11, LY9, CES4A, OR10K1, ANKRD44, BARX2, OPRK1, WNT5A, CSMD2, PDE6A, SOX3, SIT1, LPAR6, GALNT13
